Gene list: Corneas Keratoconus Groups Nrf2-Antioxidant GSE151631 1
Species: Homo sapiens
Database: Enrichr library RNAseq Automatic GEO Signatures Human
Study: GSE151631
Set type: genes differentially expressed between conditions of a GEO RNA-seq study

Up-regulated or higher (250):
ZNF33B, ZNF485, VKORC1L1, LCMT2, PPP1R3D, SLC38A1, ANAPC7, PARD6G, ZNF225, VPS50, ZKSCAN4, MBNL3, SSPN, ZC3HAV1, DCP2, HS6ST1, ZDHHC21, ZNF112, UHMK1, ZNF629, PPP2R5C, TBC1D14, ZNF75A, PTCD2, GPAM,
TMEM168, LPAR6, ZNF175, NFATC3, ZNF626, KCTD1, ZNF124, ZNF180, ABR, NIPAL2, ZNF547, STX19, PCMTD1, FSAF1, FAM53B, RAB12, IBTK, ZNF605, ELMOD2, EXOC5, ZNF740, DCAF17, CYP2R1, ZNF624, MXD4,
VPS26B, ZNF827, ZKSCAN7, KBTBD6, ZNF790, ZNF564, SRP9, MCM9, KIN, ARPIN, TEX261, PGGT1B, ZNF91, HIF1AN, C10orf88, PUS7L, SGPL1, FASTKD3, PAPOLG, ITPRIPL2, TP53INP1, ZBTB39, GLE1, ZNF770, ZNF708,
TXLNA, DNAJC28, RNASEL, ZBED8, SLC39A9, YWHAB, C2CD5, PWWP2A, TSTD2, BET1, RAB2A, ZSWIM3, OSGEPL1, SENP8, VPS36, ZBTB3, ZNF74, ZNF319, LYRM2, CYB561D1, TMEM250, ZNF879, SAP30L, IFT70B, ARPC5,
KCTD15, ZFP62, MTERF1, ASXL2, GSPT2, ZNF594, SLC35E2B, TRMT13, MAB21L1, PDIK1L, PCTP, TMX3, ZNF33A, ARFIP1, MON1B, HDHD2, ZNF132, SCYL3, FCF1P2, ZFP14, ZNF607, PHKB, HEATR3, ZNF425, CNOT11,
CEPT1, DNAJC16, KBTBD7, TRIM65, LNPEP, MFSD8, FBXL4, ZBED5, GAS1, SLC71A2, TRIM13, NAPEPLD, NECTIN1, NDST1, SRSF6, KREMEN1, FBXW2, TSPAN17, TSN, IRAK4, SLF2, ZNF43, KMT5B, RBM45, ERCC5,
ZNF549, CGGBP1, SDR42E1, ZNF253, RXRA, ZNF813, IGIP, RETREG3, TMBIM4, DTWD1, SMARCAD1, ZNF200, LEPROTL1, CMTR2, ELAC1, ZNF780A, ZNF616, ZNF302, TMEM260, ALKBH8, FAM217B, VAPB, ZFP3, SLC35B3, MTRES1,
UBE2Q2, MAP10, GIN1, KDM8, ZBED8L, ZBTB6, ABCD3, CASP8AP2, FERRY3, MITD1, GNPAT, FANCL, ZBTB44, PTEN, ZNF234, RCAN3, TGDS, GPR157, CTDSPL, ZNF737, ZSCAN26, ZNF780B, SLC35C1, THAP6, ETAA1,
B3GALT5, FANCF, ZNF675, MAPK13, RBM4B, RCC2, PGBD2, BBS10, ZNF623, SERAC1, YIPF4, KIFBP, ZNF681, OPA3, MAVS, MTX3, DORIP1, ZSCAN32, DGCR8, LIMD1, NUDT3, TIA1, SLC35D1, GEN1, ZNF625,
EIF4E2, NCOA5, PLPP6, CBX5, MAN1A2, RAB3D, WBP1L, TMEM164, ZNF181, VSIG10, RNF170, ZNF137P, CBR4, TBC1D13, GOPC, SLC33A1, NEBL, ZNF572, ZNF443, ZNF566, ATL3, ZBTB14, ZNF678, ZNF268, WDR5B

Down-regulated or lower (250):
TGIF1 KCTD11 HDAC5 GTPBP1 PTPRO SMOX GRIN2B EPHB1 SLC25A25 KLF2 MAP1LC3B EIF1AXP1 ITPRIP H1-10 WHRN CRY2 NR4A2 DUSP5 COX6B2 CHMP4BP1 NDEL1 DDIT3 MEF2D IFFO2 KLF6
IMPDH1P10 RGCC TOB2 ANKRD37 ATF3 GATA2 MLF1 GPR3 EPHA2 SPRY4 CAMLG MARCHF4 BNIP3 ANGPTL4 XAGE2 TOB1 MIDN ST8SIA5 MAFF ZBTB43 RRAD TMEM130 RNF19B MARCHF3 NFKBIA
ANXA1 CDH2 CLDN4 LMNA NFKBIE IER5 RGS7BP HSPA5 PLK5 KDM6B GRPEL1 CIMAP3 CHMP1B PHLDA2 CDKN1A KRT17P1 AREG TSPYL2 RP11-314N13.10 C2orf72 TUBB2A NRXN3 AVPI1 CHI3L1 OVOL1
PROCR CDO1 TIPARP SPTB SPRED2 KCNJ4 ELF3 DDX24 DYRK3 ZNF622 GAL3ST3 CCDC85B RIPOR1 SERTAD1 CCK FPGS PIM2 KLF11 MAP1S RBM15 SLC20A1 CHD2 CA2 ULBP1 TRAF4
DUSP2 ITM2C PMPCA RNF182 ARFIP2 SLC2A3 KLF4 MED25 ATP5MC1P6 CSNK1E CA3 CCDC141 ZNF165 ZNF324 AP5B1 DYNC1I1 BUD23 RGS5 NET1 CEBPD LIF ETS2 FAM131A BTG3 IER3
SS18L2 HBEGF GNG4 SLC9A7 MAPK8IP1 PPP1R18 EGLN3 HMGA1 TNFAIP3 MAP2K3 SPINDOC KLF10 CYP1A2 SMOC1 KRT17 BCL2L12 FRMPD1 ATP1B2 SPAG4 VWCE ZNF750 DUSP14 EDC4 KCNK5 MAP6
ERRFI1 RTKN JOSD1 ELL PHF13 FAM110C DNAH8 B3GNT5 ING1 WEE1 ISYNA1 UBC SLC2A1 CYP11A1 CITED2 PMAIP1 MYADM CSRNP1 GPRC5A PVALB IL11 CSF3 TNNC1 ETNPPL ULBP3
PPP1R15A TSPAN6 CLCF1 BBC3 ITPKC CTD-2105E13.6 ZFAND5 MAP7D1 POU6F2 CBX6 SOCS3 PROSER2 MAP3K8 PLAUR ZC3H12A CA9 EPOP FHIP1B MRM3 TICAM1 STX11 SYT13 H2AC19 KLHL21 TAMALIN
PLK3 PELI1 TMEM178A RELA IRF2BP2 JUND CD83 CDC42EP4 MSMP LRRC8A PIP5K1B ARL4C SHC4 ATG101 PIM3 MOGAT3 FOSL1 CFAP20 KLF16 RAB20 TRIB1 PEDS1 BCL3 VASP CCNK
RELT PPP1R15B KISS1 IRF6 CCNL1 NOG RHPN2 CASKIN1 CYP2S1 GNL1 PIM1 CDK9 RGPD5 ZNF394 KDM2A FBXW4P1 MRGPRX3 BHLHE40 NR4A3 JMJD6 ADM DDX39A PFKFB3 MED12L NFIL3
